Organism: Homo sapiens
Source: Harmonizome dataset LINCS L1000 CMAP Signatures of Differentially Expressed Genes for Small Molecules
Set type: small molecule perturbation
Association: gene-small molecule associations by differential expression of gene following small molecule perturbation
Measurement: gene expression by L1000 assay

Increased expression (34):
- 1060P11.3
- ACSL3 (acyl-CoA synthetase long chain family member 3)
- AFF1 (ALF transcription elongation factor 1)
- AKAP8L (A-kinase anchoring protein 8 like)
- ALDH2 (aldehyde dehydrogenase 2 family member)
- BASP1 (brain abundant membrane attached signal protein 1)
- CAP2 (cyclase associated actin cytoskeleton regulatory protein 2)
- CAV1 (caveolin 1)
- CD44 (CD44 molecule (IN blood group))
- CLGN (calmegin)
- DACH1 (dachshund family transcription factor 1)
- DCT (dopachrome tautomerase)
- DST (dystonin)
- EFNB2 (ephrin B2)
- FZD6 (frizzled class receptor 6)
- G6PD (glucose-6-phosphate dehydrogenase)
- HEG1 (heart development protein with EGF like domains 1)
- LDLR (low density lipoprotein receptor)
- LGR5 (leucine rich repeat containing G protein-coupled receptor 5)
- MAPKAPK5 (MAPK activated protein kinase 5)
- MELK (maternal embryonic leucine zipper kinase)
- MYOF (myoferlin)
- NAV2 (neuron navigator 2)
- PIEZO1 (piezo type mechanosensitive ion channel component 1 (Er blood group))
- PLPP3 (phospholipid phosphatase 3)
- PPP1R15A (protein phosphatase 1 regulatory subunit 15A)
- PTGS1 (prostaglandin-endoperoxide synthase 1)
- SERPINB2 (serpin family B member 2)
- SLC1A4 (solute carrier family 1 member 4)
- SLC38A1 (solute carrier family 38 member 1)
- SLC7A11 (solute carrier family 7 member 11)
- SVIL (supervillin)
- TCFL5 (transcription factor like 5)
- TXNRD1 (thioredoxin reductase 1)

Decreased expression (23):
ALDH5A1, PON3, ADAM28, ALDH1A1, KRT23, CCT2, MMP9, RNASE1, A2M, FXYD3, DCN, MMP7, MT1X, GSTA1, MYRF, CD14, POLR2I, SPINK1, CD52, KRT19, SERPINA1, ADIRF, HAPLN1

Gene list: BRD-A86792397_-666_MCF7_6.0_h_10.0_um
